CPC014 SKB 24H-s1014-10.0
Homo sapiens, Enrichr library LINCS L1000 Chem Pert

Set type: genes differentially expressed after treatment with a drug or compound
Resource: https://clue.io/

Up-regulated or higher (73):
CIZ1, DNAJC9, DTNA, KRT31, COPS8, AKAP13, NOP14-AS1, KIR3DL1, ABCC6, DNASE2, EP400, CACYBP, AHCYL2, GINS3, CACTIN, IQGAP1, MVB12B, KAZALD1, S100A13, ATP6V0E1, EFR3B, COL1A1, DNAJC6, C2orf72, RPL39L,
CLTA, GMNN, IPPK, HIGD2A, DUSP7, NOTCH1, ACAT2, TRIM13, CRISP3, SPP1, NUBP2, CRYGB, KLHL27, PTGDR, ATP2A3, SKIC2, CRISP1, FBXO11, NAXD, HBS1L, CLCN4, CNPPD1, GHR, C2orf68, FCHSD2,
HUS1, DMWD, ASGR1, TOP2A, XK, CBLL1, AP2S1, BIN3-IT1, MAP4, TAOK1, GAD2, CRK, CDK2, PLA2G2E, CDV3, B4GALT1, ARL4C, ZSCAN5A, CREB1, APOOL, CDC14A, CBFA2T2, CHRDL1

Down-regulated or lower (51):
KLHL21, MISP, TAF7L, CYP3A43, FGA, EBP, APEH, CLDN7, ATG3, NPM3, LDB3, BBIP1, MCFD2, NPHS2, ISG20, CD47, CPNE6, ATP2C1, OR2W1, CRYZ, NPM1, ECPAS, SH3BP5, CEACAM5, CDC27,
CA4, DYNC2LI1, CACNB1, FOSL1, NUP160, BAD, ATXN3, AKT1, HLA-DMA, HDAC6, FAM149B1, KIAA0319L, NCKAP1, BCLAF1, GAPDH, SLC5A6, NUP133, LINC01565, LILRB2, APOC4, VCL, PEA15, ATXN7L1, BRCA2, CDKN2D,
ASGR2
